# PPARA OE MOUSE GSE3067 CREEDSID GENE 2436 UP

Organism: Mus musculus (genes given as human orthologs)
Source: ChEA3 benchmark signatures
Content: genes that go up after a single transcription factor is knocked out, knocked down or overexpressed (GEO study)

Genes (201):
ACADVL, ACKR3, ACOT13, ACYP2, ADPRHL1, AGT, AMD1, ANK1, ANO10, APOO, ART3, ATP5F1A, ATP5F1C, ATP5MC1, ATP6V1G1, BAG3, BNIP3, BRI3, BSG, C1QBP, CASQ1, CASQ2, CCN1, CD14, CD81,
CDKN1A, CEBPB, CHCHD1, CHCHD10, CISD1, CKMT2, CNTD1, COA5, COQ7, COX14, COX4I1, COX5A, COX5B, COX6A1, COX6B1, COX7A1, COX7A2, COX8A, COXFA4, CSRNP1, CTBP1, CYC1, DCAF11, DDIT4, DEK,
DGAT2, DHRS7C, DHX15, DNAJB4, ECH1, EEF1A2, EHD4, EMC2, ENO3, ERRFI1, ESAM, ETFB, FCF1, FLNB, FNDC3B, FUS, GNG5, GPC1, GPX4, GVINP1, HADHB, HERPUD1, HJV, HOMER2, HPCAL1,
HRC, HSPA1A, HSPA1B, HSPA5, HSPB1, IDH3B, IFITM2, IFITM3, INPP5J, JUND, KGD4, KIFC3, KLF15, KLF9, LAMP1, LAMTOR1, LAMTOR3, LUM, MAP1LC3A, MGP, MICOS10, MIR22HG, MKNK2, MPC1, MREG,
MT2A, MYH6, MYLK4, MYOM1, MYOT, MYOZ2, NDUFA1, NDUFA10, NDUFA12, NDUFA8, NDUFB11, NDUFB5, NDUFB7, NDUFB8, NDUFB9, NDUFS7, NDUFV2, NEK9, NEXN, NFKBIA, NME2, NPPB, NSFL1C, NUDT3, OGN,
OXCT1, PABPN1, PAH, PDHB, PDK4, PFKM, PGK1, PIM3, POLR2I, POLR2L, PPIA, PRDX1, PRPF19, PSMA2, PSMB5, PSMB6, PSMB7, PTGDS, RCAN2, RGCC, RHOB, RPL13, RPL17, RPL18A, RPL19,
RPL22L1, RPL23, RPL26, RPL27A, RPL34, RPL7A, RPLP0, RPLP1, RPS14, RPS15A, RPS17, RPS27A, RPS5, SCN5A, SDHB, SERPINE1, SERPINH1, SGK1, SKP1, SLC3A2, SNRNP27, SNX17, SOX4, SPARCL1, SRSF5,
SSR3, STARD7, TACC2, TCAP, TCP11L2, TECR, TESC, TIMM23, TINAGL1, TIPARP, TMA7, TMEM223, TNFRSF12A, TNNC1, TOMM5, TWF2, UBE2E3, UBE2S, UQCC2, UQCR11, UQCRC1, USP5, VDAC1, VDAC2, VDAC3,
WFS1
